Gene set: Subsequent deconvolution vero following hits, PMC5332008 (Table1)
Species: Homo sapiens
Database: Enrichr library Table Mining of CRISPR Studies
Study: PMC5332008
Set type: hits from tables of published CRISPR screens

Genes (10):
- CDK6 (cyclin dependent kinase 6)
- COQ9 (coenzyme Q9)
- COX20 (cytochrome c oxidase assembly factor COX20)
- LRGUK (leucine rich repeats and guanylate kinase domain containing)
- NAT9 (N-acetyltransferase 9)
- NDUFA9 (NADH:ubiquinone oxidoreductase subunit A9)
- NEU2 (neuraminidase 2)
- RAD51AP1 (RAD51 associated protein 1)
- SVOPL (SVOP like)
- WDR62 (WD repeat domain 62)
